Gene set: Clobetasol propionate_A498
Species: Homo sapiens
Database: Harmonizome dataset Tahoe Therapeutics Tahoe 100M Perturbation Atlas
Description: Clobetasol propionate perturbation in A498 cell line (Tahoe Therapeutics)
Set type: drug perturbation
Association: gene-drug perturbation associations by differential expression of gene following drug perturbation
Measurement: gene expression by RNA-seq

Increased expression (100):
FKBP5, HIPK2, PTPRJ, HOMER2, BIRC3, MT2A, IL6ST, AHNAK, ZFAND5, MT1X, TSC22D3, LAMB1, PLIN2, NFIA, HPCAL1, SSBP2, ABCC4, FGD4, AKAP13, TOP1, MDM2, EPS8, FMNL2, TANC2, SOD2,
SDK1, HSP90B1, SSH2, SPDYA, ANXA2, MBNL1, LDLRAD3, PRKAG2, JAK1, RBMS3, GPC6, CLMP, LPP, NFE2L1, PACSIN2, HIP1, ESYT2, NRCAM, ANKRD11, TMEM178B, ENAH, STOM, SAA2-SAA4, ABCA1, ACSL1,
FOXO1, PPM1L, ATP1A4, ABTB2, PTPRG, STAT3, RPL7, PALM2AKAP2, PCBP3, ERRFI1, SAA2, GFPT1, STK39, BCL6, S100A6, MGST1, KLF9, HNRNPU, FOXO3, TLN1, TIPARP, GRB10, ELL2, PYGB, SMIM44,
CEP70, WDR43, TES, EIF4G1, FSTL3, PPP1CB, MYO10, LDHA, IRS2, GSR, CRISPLD2, ABHD2, KCTD3, PER1, ADAM9, USP53, ZMYND8, GOLGB1, APLP2, UTRN, PTK2, EIF3E, ABLIM3, CLMB, ATXN2

Decreased expression (100):
ASPH, CD44, CXCL8, FRMD4A, EXT1, SERPINE1, NRP2, FAT1, SMAD3, GLIS3, RAI14, LOXL2, TRIO, PLOD2, FTL, ETV6, KCNMA1, TFPI, CA12, CCL2, KYNU, CADM1, STK17A, VCAM1, TSHZ2,
IGFBP3, TGFB2, PTBP3, NDRG1, CSF1, ZFP36L1, PDE4D, AKR1B1, ARL6IP1, ATP1B1, TUSC3, CREB5, NR3C1, SLC4A4, BICD1, BHLHE40, OSBPL3, PLK2, ADAM10, G0S2, TGFA, FAM107B, SLC35F3, ICAM1, FNDC3B,
RRBP1, SLC7A11, SLC5A3, RUNX1, RIPK2, MAP1B, GLS2, MARCKS, TGFBI, EHBP1, CDCP1, KLF7, GNA12, NRIP1, TNS3, ALCAM, MSR1, NCEH1, EML4, GPRC5A, ATP13A3, ADAM12, GNAS, SPATS2L, AKT3,
UACA, PHLDA1, CMIP, FRMD5, CXCL2, AGAP1, APOL1, LITAF, GDF15, HLA-B, RIC8B, SLC4A7, LHFPL2, SPARC, NPC1, ARHGAP26, UBA6, KIRREL3, PTMA, DCBLD2, TSPAN13, HSPA5, DOCK5, SH3RF1, VCL
